CB-99-NG16_0.01uM
Homo sapiens, Harmonizome dataset NIBR DRUG-seq U2OS MoA Box Gene Expression Profiles

Dose=0.01uM, Duvelisib, lipid kinase inhibitor targeting PIK3CD (Novartis, 50905713)

Link: https://pubchem.ncbi.nlm.nih.gov/compound/50905713
Set type: drug perturbation
Association: gene-drug perturbation associations by differential expression of gene following drug perturbation
Measurement: gene expression by RNA-seq

Increased expression (11):
GGT1 UXT RPL23 ANXA2 MYL12B PSMB3 UBE2T RPL19 RPS9 FAU DDTL

Decreased expression (3):
- CRMP1 (collapsin response mediator protein 1)
- EPHB3 (EPH receptor B3)
- NDUFAF8 (NADH:ubiquinone oxidoreductase complex assembly factor 8)
